Organism: Homo sapiens
Source: Harmonizome dataset CM4AI KOLF21J CRISPRi Gene Perturbation Atlas
Set type: gene perturbation
Association: gene-gene perturbation associations by differential expression of gene A following perturbation of gene B
Measurement: gene expression by RNA-seq

Increased expression (322):
PABPC1L2B, AGAP2, OVOL3, DAW1, SMCO2, GNRHR, ALX4, YPEL4, SLC16A6, PLD1, S100G, ABCA12, CHAD, CCDC62, CALR3, FSTL3, MOGAT1, BLNK, FCMR, TRPV2, HEMK1, RAB3IL1, ZNF492, ZNF365, WNT4,
NR4A2, ACSS1, SPAAR, TNS1-AS1, LRRTM1, GALNTL5, MBOAT4, GPRC6A, ZNF471, MSMP, GFY, PGBD4, NAT2, CFAP77, ANKRD62, MAJIN, ATP13A5, GLYATL3, CEP250, HMX2, CPLX3, HES4, PNMA5, MRC1, RIMBP2,
ADTRP, VSTM2B, F7, FOXA2, ZEB2, TMEM244, MS4A4E, MEI1, SPON2, SPINK4, ACY3, CABP4, AKR1C2, VSTM2L, PRDM16, SKOR2, KCNE2, CC2D2B, HCRTR2, CA6, BRINP2, KCNIP3, MOGAT3, ADAMTSL2, OXCT2,
MFAP5, B3GNT6, PAX5, B3GNT8, LRRC63, FAM90A1, CCDC38, CRIP2, SLC30A2, SNPH, WASL-DT, ASB4, TMEM190, XKR3, TSPAN8, ARMCX5-GPRASP2, FAM107A, ZNF688, MOV10L1, TIMD4, DDTL, GTSF1, C7orf57, TMPRSS6, GIPR,
SMLR1, GREP1, RHEX, H3C4, TMEM272, STPG3, CATSPERZ, NSG2, PLAAT4, TOMT, NIBAN3, RAG2, ALX1, BARX2, SBSN, IL15RA, LOC124906892, OR2A5, DNAI2, MBL2, GJA9, HLX, CD274, CD6, MYBPHL,
PARP3, VTN, PCDHB13, CFAP99, ERVFRD-1, GSC, SLC12A1, APOBEC1, NHLRC4, LRIT3, CXCL16, CXCL14, CBLN3, GOLGA6L4, ACTA1, GLYCTK, POLR2J2, USP26, GPR78, TULP2, CTSO, ALAS2, CABP7, IL17REL, ITGBL1,
TPPP2, ABCG8, RSAD2, MESP1, ITGAX, DCAF12L2, ESAM, PTGDR, BATF2, NTSR2, RGS4, PRND, PSG8, AKR7A3, GFI1B, SLC22A31, SLC7A9, UTS2R, MOB3C, FSHR, ZNF547, PCDH12, CAMK2B, NPBWR2, VWA7,
LMOD3, PLET1, TMED6, NPHS2, DRD3, CDHR5, ARR3, ZFP92, CTRB1, BRDT, SHOX2, CNTF, GABRB1, PPP1R14D, UBQLNL, MAMDC4, KCNS1, MCCD1, ANGPTL7, GRAPL, SLC51B, GPR149, CLNK, PIK3R6, POU4F1,
LRRN4, SGMS2, KCNH4, IFNE, GBX2, KCNK18, AOC2, ANXA9, PADI1, KCNA7, CDCP2, PCSK1, AMDHD1, CD8A, APOL6, NXF2B, HRG, ADIRF, EVI2A, POU3F3, ANKRD30B, LST1, PLA2G5, C5AR1, MS4A12,
ICAM5, ADAP1, LRRC26, ABCA10, STUM, CDH26, MAOB, NAALAD2, ZBTB8B, CP, ZNF140, BORCS6, CTNND2, PJA2, GABRB2, ANAPC4, GBGT1, PLEKHF1, RBM48, DCPH1, SNX2, MCAT, CEP78, ACYP1, RAB1A,
PHF1, PEX26, APLF, ERI1, ATF7, PCDHGB7, IGSF23, FOXI3, SLC43A2, MICAL2, ZSCAN1, PRRG2, ECEL1, MEX3B, BPNT1, FILIP1L, ADAMTS17, MOXD1, HSPH1, GOSR1, SEC22B, RRP36, SLC22A15, PCGF2, NT5DC1,
QSOX1, CSPG4, S1PR5, DNA2, EPHB6, UBFD1, SPEF2, SFRP4, SAMHD1, RIT1, TRPM6, NPNT, DIO1, SUN1, TAF4, RASSF4, TMEM192, IL1RAPL2, EEFSEC, MMGT1, ZSCAN9, EVC2, TNFAIP1, NR4A1, BLM,
THOC5, TAX1BP3, C11orf68, ASNS, SLC16A7, CD151, ZNRF3, NENF, MUTYH, GOLM1, NNT, PPIE, ARHGAP25, INSIG1, EIF4E3, DPH6, ZBTB24, PIGC, SWT1, NRDE2, SNAP47, C16orf96

Decreased expression (126):
UPK2 USP18 SMIM18 FRS3 HIP1R KISS1R LSMEM1 TMEM123 OTX1 SLC46A1 CYTIP DHDH PIK3IP1 TINCR CORT DGKA SAP25 LBP TNFSF9 KCNMB1 MPZL2 AKAP3 CLTRN RBPJL EAF2
C2orf81 SLC2A4 FMO3 UNC5CL GOLGA6L10 SORL1 APOBEC3F CBLN1 NPPC PCDHB10 SP140 RASL10B TTL RB1CC1 MRPS15 TTC23L ZNF2 E2F2 SLC25A48 MSS51 CPT1A PM20D1 TMCC2 IL10RB ZNF165
CYB5R1 MAP3K2 NET1 AHCYL1 DIP2A EHHADH NCOA4 CCDC88C PHF10 AP1M2 IFT54 ROR2 SNX15 WDR43 ZNF391 SCUBE3 ITGB4 RDH13 NDC1 PFDN5 HLA-A ATP6V1E2 PJVK NR1H2 POLR2A
SMAP2 H2BC18 C3orf62 PPP1R9B NUDT7 DEGS1 NFKBIA CTSD MAPK14 GSTO2 PHGDH TDRKH PLTP RCC1 MCM10 RPLP2 DYNC1I1 TRMT2B DNAJA1 BLCAP DDX3X LCMT2 CLDN10 ARF4 SEC61A1
H3C7 CDH23 TMEM265 FANCD2 CEP57L1 COBLL1 VPS35 ANTKMT FBXO17 PHYKPL HSD11B2 RBP1 SPC25 ZNF512 GRK5 SLC7A6OS TSPAN31 COL4A2 FNBP4 CDPF1 PRDM5 MARF1 HECA CYTH3 DCHS2
SNRNP70

Gene set: AIP
aryl hydrocarbon receptor interacting protein. The protein encoded by this gene is a receptor for aryl hydrocarbons and a ligand-activated transcription factor. The encoded protein is found in the cytoplasm as part of a multiprotein complex, but upon binding of ligand is transported to the nucleus. This protein can regulate the expression of many xenobiotic metabolizing enzymes. Also, the encoded protein can bind specifically to and inhibit the activity of hepatitis B virus. Three transcript variants encoding different isoforms have been found for this gene. [provided by RefSeq, Dec 2014] (NCBI Entrez Gene Database, 9049)
